Experiment: DDIT3 KO MOUSE GSE2082 CREEDSID GENE 1388 UP
Species: Mus musculus (genes given as human orthologs)
Database: ChEA3 benchmark signatures
Content: genes that go up after a single transcription factor is knocked out, knocked down or overexpressed (GEO study)

Genes (306):
ACOT9, ACTA2, ACTG1, ACTG2, ACTN1, AHNAK, AK1, AKAP12, AKIRIN2, AMOTL2, ANK1, ANKRD1, ANXA1, AP3D1, ARFGAP3, ARGLU1, ARHGDIA, ARL14EP, ARPC2, ASNS, ATF4, ATP6V0D1, ATP6V1D, ATP6V1G1, AZIN1,
B4GALT1, BAG3, BASP1, BDNF, BHLHE40, BMP1, CACUL1, CALM1, CALU, CARHSP1, CARS1, CAVIN1, CAVIN3, CCDC6, CCL7, CCN1, CCN2, CCN4, CD164, CD200, CD63, CDKN1A, CDKN2B, CEBPB, CHD4,
CHUK, CKB, CLIC1, CLIC4, CMPK1, CNIH1, CNN1, CNN2, CNN3, CNOT12, COL1A1, COL4A1, COL4A2, COL5A1, COL5A2, COL7A1, COL8A1, CORO1C, COX17, CSRP1, CSRP2, CSTB, CTNNB1, CTSD, CTSL,
DAP, DCN, DDIT4, DNAAF10, DYNC1H1, DYNLL1, EFNB2, EGR2, EIF1, EIF4A2, ELL2, EMP1, ENG, ESYT1, EXT1, F2R, F3, FBLN2, FBN1, FERMT2, FGFR1, FHL2, FLNB, FLOT1, FOXC2,
FPGS, FSTL1, FURIN, FYN, FZD2, GAA, GABARAP, GADD45B, GADD45G, GCSH, GMPPB, GNAI2, GNB2, GNG11, GNG5, GOLIM4, GOLPH3, GPR137B, GPX3, GREM2, GYS1, H1-0, H1-2, H2BC4, H3-3B,
HAS2, HBEGF, HERPUD1, HIF1A, HK2, ICE1, ID3, IER2, IFITM3, ILK, INHBA, INPP5A, ITGA5, ITGB1, IVNS1ABP, JUND, JUP, KDELR2, KDELR3, KLC1, KLF6, KLHL9, LAMP1, LASP1, LDLR,
LIMA1, LITAF, LMO4, LOX, LRRC8A, LTBP1, LTBP2, MAEA, MAGED1, MAGED2, MAP6, MAP7D1, MARCHF5, MARCKSL1, MBNL1, MDFIC, MDM2, MGLL, MIDN, MMP14, MMP9, MPRIP, MTCH1, MTHFD2, MYADM,
MYH9, MYO1D, NCAM1, NCOR2, NDEL1, NDFIP1, NDUFC1, NDUFS5, NEK7, NFKB1, NIPSNAP2, NISCH, NOCT, NPTN, OGA, PAWR, PCK2, PDCL3, PDIA3, PDIA5, PHLDA1, PHLDB2, PISD, PKD2, PLA2G4A,
PLK3, PLP2, POSTN, PPP1R18, PRRC1, PRSS23, PSMA3, PSMC6, PSMD8, PSPH, PTGS2, PTMS, PTPN9, RABAC1, RARS1, RASA4, RASL11B, RASSF1, RBMS1, RBP1, RBPMS, RELL1, RFLNB, RHOB, RIC8B,
RIN2, RNF149, RNF181, RNF19B, RPS11, RRBP1, RTN4, S100A10, S100A11, SEC13, SERPINB2, SERPINE1, SERPINF1, SF3A2, SHISA5, SLC1A4, SLC20A1, SLC7A3, SLC7A5, SMAD1, SMAD4, SMAD7, SNAI2, SNHG1, SNX3,
SOX11, SPARC, SPHK1, SPRR2E, SPSB1, SPTAN1, SPTBN1, STRAP, STX5, SUN2, TAGLN, TAGLN2, TBC1D1, TCEAL9, TFPI2, TGFB1, TGFB1I1, TGFB3, THAP12, THBS1, THY1, TIMP1, TIMP3, TLL1, TLN1,
TMEM131, TMEM14C, TMSB10, TNC, TOM1, TPM1, TPP1, TRIM59, TSC22D1, TSKU, TSPO, TUBA1A, TUBA1C, TUBB2A, TUBB3, TUBB6, UBE2R2, UCHL1, UGCG, UGDH, VAMP5, VAPA, VCL, VEGFA, VPS4A,
WSB2, XBP1, YWHAH, YWHAZ, ZFPM1, ZFR
